Gene set: CPC012 HCC515 6H-BRD-K82837433-10.0
Species: Homo sapiens
Database: Enrichr library LINCS L1000 Chem Pert
Set type: genes differentially expressed after treatment with a drug or compound
Resource: https://clue.io/

Up-regulated or higher (86):
- AASS (aminoadipate-semialdehyde synthase)
- ABCC6 (ATP binding cassette subfamily C member 6)
- ABCC8 (ATP binding cassette subfamily C member 8)
- ADH5 (alcohol dehydrogenase 5 (class III), chi polypeptide)
- AGL (amylo-alpha-1,6-glucosidase and 4-alpha-glucanotransferase)
- AKT1 (AKT serine/threonine kinase 1)
- ANKRA2 (ankyrin repeat family A member 2)
- ANO10 (anoctamin 10)
- ANXA4 (annexin A4)
- ARHGAP19 (Rho GTPase activating protein 19)
- ARHGAP22 (Rho GTPase activating protein 22)
- BEX4 (brain expressed X-linked 4)
- BIRC2 (baculoviral IAP repeat containing 2)
- BTBD3 (BTB domain containing 3)
- BTBD7 (BTB domain containing 7)
- BTD (biotinidase)
- C19orf53 (chromosome 19 open reading frame 53)
- C1QA (complement C1q A chain)
- CCDC144A (coiled-coil domain containing 144A)
- CCDC81 (coiled-coil domain containing 81)
- CCKBR (cholecystokinin B receptor)
- CDC25B (cell division cycle 25B)
- CENPC (centromere protein C)
- CEP76 (centrosomal protein 76)
- CETN1 (centrin 1)
- CFAP410 (cilia and flagella associated protein 410)
- COL11A2 (collagen type XI alpha 2 chain)
- COLGALT2 (collagen beta(1-O)galactosyltransferase 2)
- CPD (carboxypeptidase D)
- CYLD (CYLD lysine 63 deubiquitinase)
- DBI (diazepam binding inhibitor, acyl-CoA binding protein)
- DBP (D-box binding PAR bZIP transcription factor)
- DDX4 (DEAD-box helicase 4)
- DKFZP434A062 (uncharacterized LOC26102)
- DNAJA3 (DnaJ heat shock protein family (Hsp40) member A3)
- DOCK6 (dedicator of cytokinesis 6)
- DPH2 (diphthamide biosynthesis 2)
- EML3 (EMAP like 3)
- EPHA3 (EPH receptor A3)
- EPS8L2 (EPS8 signaling adaptor L2)
- ERAL1 (Era like 12S mitochondrial rRNA chaperone 1)
- EXOSC9 (exosome component 9)
- EZH2 (enhancer of zeste 2 polycomb repressive complex 2 subunit)
- FLJ42627 (uncharacterized LOC645644)
- FOXG1 (forkhead box G1)
- GADD45B (growth arrest and DNA damage inducible beta)
- GAR1 (GAR1 ribonucleoprotein)
- GHR (growth hormone receptor)
- GNAS (GNAS complex locus)
- GNL3L (G protein nucleolar 3 like)
- GRN (granulin precursor)
- GTF2H3 (general transcription factor IIH subunit 3)
- GUCY1B1 (guanylate cyclase 1 soluble subunit beta 1)
- GUCY1B2 (guanylate cyclase 1 soluble subunit beta 2 (pseudogene))
- HDC (histidine decarboxylase)
- HLA-DRA (major histocompatibility complex, class II, DR alpha)
- HNRNPH2 (heterogeneous nuclear ribonucleoprotein H2)
- IFT122 (intraflagellar transport 122)
- ITGA4 (integrin subunit alpha 4)
- KANSL1L (KAT8 regulatory NSL complex subunit 1 like)
- KCNJ12 (potassium inwardly rectifying channel subfamily J member 12)
- KCNJ3 (potassium inwardly rectifying channel subfamily J member 3)
- KERA (keratocan)
- KLHL21 (kelch like family member 21)
- MMP1 (matrix metallopeptidase 1)
- NALF2 (NALCN channel auxiliary factor 2)
- NKAPD1 (NKAP domain containing 1)
- NOSIP (nitric oxide synthase interacting protein)
- PAGR1 (PAXIP1 associated glutamate rich protein 1)
- PAX4 (paired box 4)
- PLCE1 (phospholipase C epsilon 1)
- RAB11FIP2 (RAB11 family interacting protein 2)
- RFX5 (regulatory factor X5)
- RHOV (ras homolog family member V)
- RNMT (RNA guanine-7 methyltransferase)
- STIMATE (STIM activating enhancer)
- TANK (TRAF family member associated NFKB activator)
- TCP11L1 (t-complex 11 like 1)
- TLCD3A (TLC domain containing 3A)
- TRPM3 (transient receptor potential cation channel subfamily M member 3)
- UGT8 (UDP glycosyltransferase 8)
- ZNF783 (zinc finger protein 783)
- ZNF839 (zinc finger protein 839)
- ZNHIT2 (zinc finger HIT-type containing 2)
- ZPBP (zona pellucida binding protein)
- ZSCAN12 (zinc finger and SCAN domain containing 12)

Down-regulated or lower (44):
ABCA5, ABCA6, ABCD3, AK2, APOE, AVEN, BAHCC1, BMP7, CALM1, CCL18, CCNB1, CHKB, CLN5, COMMD4, COX7A2, COX7B, DCTN5, DDR2, ENOPH1, ERVMER34-1, ETF1, GABBR1, GARRE1, GRIN1, HOPX,
ICAM1, KCND3, KIR3DL1, LSM14A, MARS1, NCK2, NEMP1, NR0B1, NR0B2, NRSN2, OPRM1, SLC25A16, SMYD3, SULT1E1, TJP1, TM4SF1, TMT1A, TOX4, WWC2
